# CRCGN015_MCF10A.TP53.M_24H:L14

Organism: Homo sapiens
Source: Harmonizome dataset Carcinogenome Chemical Perturbation Carcinogenicity Signatures
Set type: small molecule perturbation
Association: gene-small molecule perturbation associations by differential expression of gene following small molecule perturbation
Measurement: gene expression by L1000 assay

etodolac 33.27 um perturbation at 24 h in MCF10A.TP53.M (Carcinogenome)

Increased expression (36):
MAMLD1, INPP4B, SPAG4, ABCC5, GNAI1, HSD17B11, METRN, CCL2, GFOD1, MTM1, NR2F2, C2CD2, RPS6KA3, DSE, LGR4, CPOX, MTHFD2L, YAP1, LYRM1, TNS2, KRT81, NSDHL, MKNK1, ZFYVE21, ERI2,
AAR2, SCAND1, MSRA, MFN1, STAM, FAM171A1, HLA-DRB3, MED17, TMEM187, NUBPL, CETN2

Decreased expression (27):
- TKT (transketolase)
- LYPLA1 (lysophospholipase 1)
- CBR3 (carbonyl reductase 3)
- HSPA1A (heat shock protein family A (Hsp70) member 1A)
- G3BP1 (G3BP stress granule assembly factor 1)
- RBM34 (RNA binding motif protein 34)
- ACAA1 (acetyl-CoA acyltransferase 1)
- CXCL14 (C-X-C motif chemokine ligand 14)
- PHLDA3 (pleckstrin homology like domain family A member 3)
- LYPLA1-TCEA1 (LYPLA1-TCEA1 readthrough)
- GZMM (granzyme M)
- CD81 (CD81 molecule)
- P3H3 (prolyl 3-hydroxylase 3)
- RIGI (RNA sensor RIG-I)
- PDPN (podoplanin)
- TERF1 (telomeric repeat binding factor 1)
- CST1 (cystatin SN)
- TBCE (tubulin folding cofactor E)
- VOPP1 (VOPP1 WW domain binding protein)
- COTL1 (coactosin like F-actin binding protein 1)
- GSDMD (gasdermin D)
- SPARC (secreted protein acidic and cysteine rich)
- CD247 (CD247 molecule)
- H2AC6 (H2A clustered histone 6)
- PEX6 (peroxisomal biogenesis factor 6)
- RAB25 (RAB25, member RAS oncogene family)
- ACOX1 (acyl-CoA oxidase 1)
